Organism: Homo sapiens
Source: CM4AI KOLF21J CRISPRi Gene Perturbation Atlas, Harmonizome

Up-regulated genes (293):
ABCC11 ABLIM3 ACACB ACSM4 ACTN2 ACTR2 ACY3 ADAD1 ADRA1D AJM1 ALKAL2 ALOXE3 ANKRD42 ARHGAP15 ARHGEF7 ASB4 ASCL1 ASPA ATP13A4 ATP7A B4GALNT2 BDKRB1 BNIP5 BTBD19 C11orf16
C15orf62 C1orf105 C1QTNF8 C22orf42 C3orf80 C9 CABP4 CALD1 CAPN1 CASP10 CASP4 CCDC148 CCDC42 CCNB3 CD22 CD274 CD300LG CDH17 CFAP36 CHRD CHRFAM7A CHRM4 CLEC17A CLEC2L CLEC3A
CLEC4G CLXN CNBD2 CNTF COL20A1 COLGALT2 CRYBB1 CRYBB2 CTAGE9 CWH43 CYP24A1 CYP3A43 CYSLTR2 DCAF4L1 DHRS9 DLX3 DNAAF8 DNAH8 DOP1B DPP3 EFCAB3 EHD2 EIF4E ELOVL3 EMP1
ESCO1 EVPL EZHIP F13B FAM153A FAM20B FCAR FCHSD1 FECH FGR GATM GDF6 GFPT2 GJB3 GMCL2 GNGT2 GNLY GOLGA4 GOLGA6A GPR12 GPR151 GPR83 GPR84 GPRC5C GPRC5D
GRM6 GYPB H2AC1 HABP4 HAO2 HES7 HHLA2 HLA-C HMGCLL1 HPGDS HRC IFITM5 IFNE IL2RG IL36R IL5RA IL7R IQCC IRF8 IRX1 IRX6 ISLR ITIH3 ITIH6 ITPKA
ITPKB JAML KANSL1 KCNA1 KCNF1 KLHL7 KRT86 L2HGDH LAIR1 LCP2 LDHA LDLRAD2 LDOC1 LGALS7B LOC114841035 LONRF3 LRRC38 LRRC61 LRRTM2 LY6H LYPD5 MAGEB3 MAGIX MAPK6 MAPK8IP2
MBD3L3 MCMDC2 MEIOB METTL21C MMP20 MRLN MROH2A MTCL2 NANOGNB NAPSA NARF NEUROD2 NHSL2 NKX1-2 NKX6-1 NLGN4X NMRK2 NPAS4 NPFF NTRK1 NYX OCM ODF1 OLFM2 OR2B6
OR2L5 OR51B5 OR9A2 OSGIN1 OTOP3 P2RX2 P2RX4 P2RY2 PAPOLB PARP12 PAX6 PCSK9 PDCD6IP PDXDC1 PDXP PGLYRP4 PHF24 PIGZ PITX3 PKP1 PLAG1 PODNL1 POLR2D POPDC2 PRB1
PRELP PRR18 PRR22 PRSS54 PSCA PSME4 REELD1 RHEX RHOBTB3 RHOH RIN1 RNASE3 ROPN1B RPL32 RRAD RSPH10B RSPH3 RTL6 S100A1 SBK3 SCAPER SDC2 SGCG SH2D1B SH2D7
SH3TC1 SIMC1 SLC17A3 SLC18A3 SLC25A41 SLC28A3 SLC35D3 SLC35F6 SLC39A4 SLC39A7 SLC6A12 SLC6A13 SLC6A19 SLFN14 SLFN5 SPAG6 SPDEF SPIN1 SPINK6 SPMIP11 ST6GALNAC5 SUGP1 TAF8 TAL2 TAS2R60
TBC1D14 TBC1D3I TCAF2 TCN1 TICAM2 TIMD4 TLE3 TLE6 TLR7 TMCO4 TMEM156 TMEM169 TMEM171 TMEM176B TMEM179 TMEM185B TMEM229B TNNI2 TPM1 TRAF3 TSPAN32 TUBB8 TXLNB TYRP1 UBA7
UQCC3 USP9X VCX3A VCX3B VN1R1 WDR25 WFDC11 WNT7B XCL1 XPO4 YARS1 ZGLP1 ZNF214 ZNF454 ZNF680 ZNF69 ZNF766 ZP2

Silenced gene: WDR37
